Gene list: CPC016 NPC 24H-fpl 55712-10.0
Species: Homo sapiens
Database: Enrichr library LINCS L1000 Chem Pert
Set type: genes differentially expressed after treatment with a drug or compound
Resource: https://clue.io/

Up-regulated or higher (53):
DUSP6, GABRA6, MVB12B, APOA1, INF2, CFAP68, PTPN13, FKBP14, RPA1, AHCYL2, RREB1, TM4SF1, XK, PPP2R5B, LSM14A, OXA1L, KCNQ2, FRZB, TCF3, CHN2, WSB2, IL16, REEP4, NRG1, BEX4,
DOCK9, DLD, PPID, NPEPL1, MLEC, WASHC3, EP300, PWP1, SYNRG, ITGA2B, WNT7A, IFT81, PHC1, PRPF4, IL21R, INHBE, SOX11, IGHMBP2, PKLR, WDR7, RELB, COPS7B, TCF12, CTF1, YME1L1,
ADRA1A, CLN3, CD81

Down-regulated or lower (30):
- ANGEL2 (angel homolog 2)
- AP3D1 (adaptor related protein complex 3 subunit delta 1)
- ASMT (acetylserotonin O-methyltransferase)
- BCLAF1 (BCL2 associated transcription factor 1)
- C6orf62 (chromosome 6 open reading frame 62)
- CGREF1 (cell growth regulator with EF-hand domain 1)
- CHRNA4 (cholinergic receptor nicotinic alpha 4 subunit)
- CLDN18 (claudin 18)
- COL8A1 (collagen type VIII alpha 1 chain)
- CORO1A (coronin 1A)
- DENR (density regulated re-initiation and release factor)
- DHRS2 (dehydrogenase/reductase 2)
- DRD1 (dopamine receptor D1)
- EIF3M (eukaryotic translation initiation factor 3 subunit M)
- FAS (Fas cell surface death receptor)
- GNG11 (G protein subunit gamma 11)
- HADHA (hydroxyacyl-CoA dehydrogenase trifunctional multienzyme complex subunit alpha)
- HCG4B (HLA complex group 4B)
- HHEX (hematopoietically expressed homeobox)
- IKBKE (inhibitor of nuclear factor kappa B kinase subunit epsilon)
- NFATC4 (nuclear factor of activated T cells 4)
- PIGB (phosphatidylinositol glycan anchor biosynthesis class B)
- PSMC6 (proteasome 26S subunit, ATPase 6)
- PUM2 (pumilio RNA binding family member 2)
- PVRIG (PVR related immunoglobulin domain containing)
- SMNDC1 (survival motor neuron domain containing 1)
- ZNF783 (zinc finger protein 783)
- ZNF79 (zinc finger protein 79)
- ZNHIT2 (zinc finger HIT-type containing 2)
- ZNHIT6 (zinc finger HIT-type containing 6)
